LM-1685
Homo sapiens, DSigDB

Evidence: expression signature from Connectivity Map microarrays

Up in MCF7 cells (2):
MT1F, SLC7A11
